# AA-82-RM29_1uM

Organism: Homo sapiens
Source: Harmonizome dataset NIBR DRUG-seq U2OS MoA Box Gene Expression Profiles
Set type: drug perturbation
Association: gene-drug perturbation associations by differential expression of gene following drug perturbation
Measurement: gene expression by RNA-seq

Dose=1uM, Ascomycin, FKBP12 gene modulator;Calcineurin inhibitor targeting FKBP1A, PPP3CB, PPP3CC, PPP3R1, PPP3R2, PPP3CA (Novartis, 5282071)

Increased expression (3):
- ID3 (inhibitor of DNA binding 3)
- ID1 (inhibitor of DNA binding 1)
- MTHFD1 (methylenetetrahydrofolate dehydrogenase, cyclohydrolase and formyltetrahydrofolate synthetase 1)

Decreased expression (4):
C6orf15, MPND, SYS1, ANAPC11

Link: https://pubchem.ncbi.nlm.nih.gov/compound/5282071
